Naproxen_A-172
Homo sapiens, Harmonizome dataset Tahoe Therapeutics Tahoe 100M Perturbation Atlas

Naproxen perturbation in A-172 cell line (Tahoe Therapeutics)

Set type: drug perturbation
Association: gene-drug perturbation associations by differential expression of gene following drug perturbation
Measurement: gene expression by RNA-seq

Increased expression (100):
- DCBLD2 (discoidin, CUB and LCCL domain containing 2)
- GAPDH (glyceraldehyde-3-phosphate dehydrogenase)
- MT2A (metallothionein 2A)
- AKAP12 (A-kinase anchoring protein 12)
- PLAT (plasminogen activator, tissue type)
- HSP90AB1 (heat shock protein 90 alpha family class B member 1)
- FLNB (filamin B)
- CD44 (CD44 molecule (IN blood group))
- FTH1 (ferritin heavy chain 1)
- RPS6 (ribosomal protein S6)
- CD99 (CD99 molecule (Xg blood group))
- PODXL (podocalyxin like)
- ERRFI1 (ERBB receptor feedback inhibitor 1)
- HSPA5 (heat shock protein family A (Hsp70) member 5)
- SPTBN1 (spectrin beta, non-erythrocytic 1)
- COL3A1 (collagen type III alpha 1 chain)
- TPM3 (tropomyosin 3)
- RHOBTB3 (Rho related BTB domain containing 3)
- RPS2 (ribosomal protein S2)
- NAV1 (neuron navigator 1)
- KLF7 (KLF transcription factor 7)
- EFNA5 (ephrin A5)
- STAT1 (signal transducer and activator of transcription 1)
- PLOD2 (procollagen-lysine,2-oxoglutarate 5-dioxygenase 2)
- AP2M1 (adaptor related protein complex 2 subunit mu 1)
- WWTR1 (WW domain containing transcription regulator 1)
- PALM2AKAP2 (PALM2 and AKAP2 fusion)
- SIPA1L3 (signal induced proliferation associated 1 like 3)
- RTN4 (reticulon 4)
- ELL2 (elongation factor for RNA polymerase II 2)
- SEPTIN9 (septin 9)
- CAPN2 (calpain 2)
- STC1 (stanniocalcin 1)
- SMAD3 (SMAD family member 3)
- SET (SET nuclear proto-oncogene)
- NFE2L1 (NFE2 like bZIP transcription factor 1)
- GPRC5A (G protein-coupled receptor class C group 5 member A)
- DPYSL3 (dihydropyrimidinase like 3)
- AHNAK (AHNAK nucleoprotein)
- YWHAQ (tyrosine 3-monooxygenase/tryptophan 5-monooxygenase activation protein theta)
- FNDC3B (fibronectin type III domain containing 3B)
- BNIP3L (BCL2 interacting protein 3 like)
- LUC7L3 (LUC7 like 3 pre-mRNA splicing factor)
- PABPC1 (poly(A) binding protein cytoplasmic 1)
- SRRM2 (serine/arginine repetitive matrix 2)
- RUNX1 (RUNX family transcription factor 1)
- SP3 (Sp3 transcription factor)
- EEF1A1 (eukaryotic translation elongation factor 1 alpha 1)
- EIF1 (eukaryotic translation initiation factor 1)
- RPL28 (ribosomal protein L28)
- RPS3 (ribosomal protein S3)
- MB21D2 (Mab-21 domain containing 2)
- DSTN (destrin, actin depolymerizing factor)
- NAMPT (nicotinamide phosphoribosyltransferase)
- DLGAP4 (DLG associated protein 4)
- LAMB1 (laminin subunit beta 1)
- NEK7 (NIMA related kinase 7)
- SBF2 (SET binding factor 2)
- EIF2AK2 (eukaryotic translation initiation factor 2 alpha kinase 2)
- PHLDA1 (pleckstrin homology like domain family A member 1)
- ASPH (aspartate beta-hydroxylase)
- PRRC2C (proline rich coiled-coil 2C)
- PGAM4 (phosphoglycerate mutase family member 4)
- CALM2 (calmodulin 2)
- RPS8 (ribosomal protein S8)
- MEF2A (myocyte enhancer factor 2A)
- ANO6 (anoctamin 6)
- RPS12 (ribosomal protein S12)
- APP (amyloid beta precursor protein)
- LHFPL6 (LHFPL tetraspan subfamily member 6)
- HSP90AA1 (heat shock protein 90 alpha family class A member 1)
- EPAS1 (endothelial PAS domain protein 1)
- TNIP1 (TNFAIP3 interacting protein 1)
- MSN (moesin)
- EIF4H (eukaryotic translation initiation factor 4H)
- EEF2 (eukaryotic translation elongation factor 2)
- PTBP3 (polypyrimidine tract binding protein 3)
- MCFD2 (multiple coagulation factor deficiency 2, ER cargo receptor complex subunit)
- VOPP1 (VOPP1 WW domain binding protein)
- CRIM1 (cysteine rich transmembrane BMP regulator 1)
- EZR (ezrin)
- HSPA8 (heat shock protein family A (Hsp70) member 8)
- POLR2A (RNA polymerase II subunit A)
- TPM1 (tropomyosin 1)
- MKI67 (marker of proliferation Ki-67)
- NFAT5 (nuclear factor of activated T cells 5)
- CDK6 (cyclin dependent kinase 6)
- RPL12 (ribosomal protein L12)
- YWHAG (tyrosine 3-monooxygenase/tryptophan 5-monooxygenase activation protein gamma)
- PICALM (phosphatidylinositol binding clathrin assembly protein)
- CTNNA1 (catenin alpha 1)
- RPS23 (ribosomal protein S23)
- SPATS2L (spermatogenesis associated serine rich 2 like)
- RPS16 (ribosomal protein S16)
- NPM1 (nucleophosmin 1)
- BMPR2 (bone morphogenetic protein receptor type 2)
- CEP170 (centrosomal protein 170)
- RACK1 (receptor for activated C kinase 1)
- RPL36 (ribosomal protein L36)
- ITM2B (integral membrane protein 2B)

Decreased expression (100):
IGFBP3, ZC3HAV1, ABCA1, ADAMTS6, ABI3BP, COL8A1, TMSB10, IFIT2, SEMA5A, LOX, TRIO, SPARC, COL5A1, KCNQ5, FN1, ABL2, NDRG1, ZFP36L1, COPA, ZBTB20, RIGI, MRPS6, SPAG9, RPS6KC1, IARS1,
MEIS2, LMNA, SOD2, CCND1, RSAD2, IFIT3, CD109, SERPINE1, IFI16, FNDC3A, MSI2, PRSS23, CSTB, SAMD9, SLC38A1, ITGA5, DIRAS3, MAP4K4, MAP1B, RBMS3, ARHGEF10, TAGLN2, CANX, GFPT1, VIM,
SLC39A11, KCNMA1, GBE1, RABGEF1, LDHA, S100A4, DST, WARS1, HLA-B, B4GALT5, TTC3, SH3KBP1, CAVIN1, IL7R, DDX60, P4HA2, OASL, JAZF1, RASAL2, SAR1A, ACLY, GARS1, CALU, SORBS2, MARCKS,
DDR2, BIRC6, ENO2, EGFR, AFF4, HSP90B1, KCTD9, RAB7A, FBXL7, SERPINE2, TAX1BP1, PMAIP1, TPM4, LMAN1, AUTS2, SLC5A3, ARL15, HDLBP, CDH13, MYL12B, LOXL2, SEC31A, HLA-C, ARF4, CMIP
